Set: Runx1 KO mouse GSE2592 sample 278
Species: Mus musculus
Database: Enrichr library Gene Perturbations from GEO
Study: GSE2592
Set type: genes differentially expressed after knockdown, knockout, mutation or overexpression of the named gene
Resource: http://www.ncbi.nlm.nih.gov/geo/

Up-regulated or higher (319):
1110059E24Rik, 1810009A15Rik, 6820431F20Rik, Abracl, Ahsa2, AI597479, AI987944, Alb, Anxa2, Anxa5, Ap3s1, Apex1, Aprt, Arhgap5, Arl6ip1, Armcx3, Asah1, Asf1a, Atp5f1c, Atp5pf, Basp1, Bzw1, Cacng7, Cacybp, Calm2,
Calu, Capza1, Capza2, Casd1, Cdc123, Cdk1, Cdk4, Cenpf, Cep20, Cept1, Cetn3, Cfdp1, Chordc1, Cks2, Clk1, Cnbp, Cnpy2, Cnpy4, Col5a2, Cops2, Cox6b1, Cox7a2, Coxfa4, Crabp2, Cryzl1,
Csde1, Cse1l, Cthrc1, Cul1, Cul4b, Dcaf13, Dcn, Ddx3x, Dennd5a, Dnaja1, Dnajc10, Dnajc7, Dnajc8, Dnm3os, Dock11, Dync1i2, Dynll2, Dynlt1a, E2f5, Eef1a1, Eid1, Eif2s2, Eif3e, Eif4a2, Elp2,
Emc2, Ero1a, Exosc9, Fabp7, Fap, Fcf1, Fen1, Filip1l, Fkbp3, Flrt2, Fmnl2, Fnbp1l, Fndc3c1, Fstl1, Gabarap, Gap43, Gm10335, Gm10709, Gm11847, Gm12191, Gm12508, Gm13430, Gm19544, Gm2710, Gm4076,
Gm6402, Gm6788, Gm8225, Gnai3, Gng3, Gnl3, Gpbp1, Gpn3, Gsta4, Gstm5, Gtf2b, H2az1, H3f3a, H3f5, Hat1, Haus3, Hmgb1, Hmgcs1, Hnrnpa3, Hnrnpc, Hnrnpdl, Hnrnph1, Hsp90aa1, Hsp90b1, Idh1,
Idi1, Igf1, Immp1l, Itm2a, Kpna2, Kpna3, Kxd1, Lage3, Laptm4a, Ldhb, LOC100044627, LOC100045848, LOC100503055, LOC100504949, LOC630855, Lsm3, Luc7l3, Lum, Macroh2a2, Magoh, Mak16, Matr3, Med4, Meg3, Miat,
Mir100hg, Mir17hg, Mki67, Mocs2, Pfn2, Mrpl24, Mrps22, Mrps33, Msantd4, Mtx2, Myl6, Naca, Nae1, Nap1l4, Nckap1, Ndufa1, Ndufa2, Ndufa9, Ndufs1, Nedd4, Nme2, Npm1, Nrep, Nsfl1c, Nuf2,
Paip2, Pantr1, Pcbd1, Pcnp, Pdia6, Pex13, Pgrmc1, Pigp, Pigx, Plagl1, Plod2, Plrg1, Polr1h, Polr2b, Polr2g, Postn, Ppia, Ppib, Ppp6c, Prdx1, Prom1, Prpf38a, Prpsap2, Prxl2b, Psma2,
Psma3, Psma4, Psmb3, Psmc6, Ptma, Ptn, Pttg1, Pmp22, Rabggtb, Ranbp1, Rars1, Rars2, Rev3l, Rnd3, Rpl10, Rpl10a, Rpl18a, Rpl22, Rpl22l1, Rpl23, Rpl23a, Rpl26, Rpl31, Rpl31-ps12, Rpl34,
Rpl35a, Rpl36al, Rpl36a, Rpl38, Rpl5, Rpl7, Rpl9, Rps14, Rps17, Rps18-ps6, Rps28, Rps29, Rps3a1, Rps4x, Rps5, Rps6-ps4, Rps7, Rpsa, Rraga, Rtraf, Sar1b, Sdf2, Sem1, Septin7, Sf3b1, Shcbp1,
Ska2, Skp1, Slc22a17, Slc35b1, Slc39a10, Slirp, Smc1a, Smc4, Snap47, Sncg, Snhg8, Snrpg, Sptssa, Srp54a, Srp9, Ssr3, Stag2, Stmn2, Stmn3, Sub1, Sumo1, Sumo2, Supt4b, Taf13, Tagln3,
Tceal1, Tceal8, Tceal9, Tcp1, Tdp2, Tfg, Thoc2, Timm21, Timm8b, Tma7, Tmem165, Tmem223, Tmem87a, Tmsb4x, Tpm4, Tpt1, Trappc1, Trim33, Tspan6, Ttc3, Txn1, Uba3, Ubb-ps, Ube2e1, Uqcrb,
Uqcrc2, Usp47, Vat1, Vbp1, Wsb1, Xist, Xpo1, Ywhaq, Zc3h11a, Zc4h2, Zfand6, Zfp422, Zfp445, Zfp946, Zfp955a, Zic1, Zranb2, Zwint

Down-regulated or lower (281):
Atp5f1b, Tmem101, Aldh9a1, Actn4, Sulf2, Trappc10, Plin2, Atp5mc3, Pxdn, Piezo1, Naxe, Lamp1, Atf1, Dnajb1, Ctbp1, Rpl8, Tomm20, Fbl, Sumo3, Plk1, Gata1, Pnpo, Ahcy, Ung, Eif1,
Cldn13, Tal1, Ftl1, Tmem14c, Mrpl12, Slc25a37, Alas2, Prr13, Mybbp1a, Tubb1, Lmo2, Eef2, Rpl7a, Ybx3, Hunk, Rps10, Rnaset2a, Rexo2, Ndufb7, Ubtf, Pf4, Urod, Cmas, H2ax, Rnf145,
Nudc, Hoxc10, Gm19579, Acp5, Rpl11, Cdc6, Tpi1, Cox4i1, Mt2, LOC100503721, Prmt1, Mcm5, Depdc1b, Srsf4, Pgd, Rgs10, Phf10, Tspo, Mpo, Hspd1, Lsm4, Cox5a, Ppp1ca, Anp32b, Aldoa,
Cks1b, Nop53, GM6453, Rhag, Glrx5, Kcnn4, Pfkl, Ctsc, Nudt4, Odc1, Gmpr, Aarsd1, Pcbp1, 6720475J19Rik, G3bp1, Hmgn2-ps1, Cdca8, Snx17, Dnmt1, Gm6756, Rpl13a, Ermap, Hbb-b1, Icam4, Ran,
Taldo1, Atad3a, Park7, C1qbp, Pabpc1, Eif4a3, Ppbp, Larp1, Hars1, LOC100505088, Ube2v1, Rpia, Hmbs, Tmsb10, Nelfe, Ctse, Hmgb3, Prdx2, Cdca5, Pgam1, Ampd2, Tpm2, Smarcd2, Tuba1b, Mrpl2,
Rpl28, Eno1b, Acsl5, Asns, Slc25a3, Pebp1, Edf1, Hbb-y, Gstp1, Ahsp, Ca2, Bex1, Tdg, Fat1, Hspa8, Mapk1ip1l, Srsf9, Ddx39a, Psmc5, Ptpa, Ubac1, Rpl27, Csf1r, Ruvbl2, Rplp1,
GM19558, Tent5c, Slc39a8, Trir, Trmt112, Hnrnpul1, Eif3f, Hba-x, Eif3d, Tkt, Hexa, Fau, Pfn1, Gm10269, Mcm4, Gpx1, Etfb, Impdh2, Cfl1, Eef1d, Rcl1, Cyba, Cdt1, Pigq, Ndufs7,
Hba-a1, Rrm2, Hmga1b, Trim10, Clta, Khk, Ccne1, Ppm1g, Oaz1, Prpf19, Eef1g, Mcm2, Hsp90ab1, Calr, Laptm5, Trim25, Rpl19, Suclg1, Arl2bp, Blvrb, Stub1, Klf1, Rps11, Ruvbl1, Ldha,
Trmt61a, Rpl14-ps1, Alad, Mogs, Rp9, Hemgn, Agpat4, H19, Rplp2, Pkm, Hdgf, Mthfd1l, Gar1, Slc39a7, Hnrnpf, Rplp0, Ndufv1, Psmb5, Fhip2b, Mdh2, Chchd2, Ywhae, Ftl2-ps, Ctnnbl1, Rpl36,
Rpl14, Macroh2a1, Eif5a, Smdt1, Hbb-bh1, Fam98b, Chlsn, Eif1b, Slc4a1, Pabpc4, Rpl18, Timm13, Fth1, Snx3, Apoe, Fech, Eif4b, Cdc20, Arhgdia, Cox5b, Lgals1, Lig1, Itgb3, Rrs1, Mthfd1,
Myh7, Sod1, Tuba4a, Rbm45, Phb2, Cyc1, Psmd3, Lrrc47, Ctss, Rhd, Coa5, Vamp8, Rpl39-ps1, Pycr2, Gpi1, Gars1, Rcc2, Rfc5, Htra2, 4930526I15Rik, Cdkn1c, Atp6v0c, Vdac2, Nars1, Myo18a,
Tubb2b, Itga2b, Rpa1, Gga2, Pom121, Ndufc1
